Gene list: Aire NULL MUTATION mouse GSE12073 sample 1172
Species: Mus musculus
Database: Enrichr library Gene Perturbations from GEO
Study: GSE12073
Set type: genes differentially expressed after knockdown, knockout, mutation or overexpression of the named gene
Resource: http://www.ncbi.nlm.nih.gov/geo/

Up-regulated or higher (299):
4933431M02Rik, 5230400M03Rik, 5730403I07Rik, 6330417A16Rik, 9030425P06Rik, 9630019E01Rik, A530030E21Rik, Abtb3, Actn1, Adgb, Adtrp, Aebp2, AI987944, Aire, Alcam, Ank, Ankrd33b, Antxr2, Anxa10, Aoc1, Arg2, Arhgap44, Arsb, Atp6v0e, Atp6v1c1,
AU022434, B430316J06Rik, B830007D08Rik, Basp1, Bax, BC052040, Bnip3, Bnip3l, Bnip5, Caap1, Calcb, Calcrl, Casp1, Casp4, Cat, Cbr2, Ccdc50, Ccdc88a, Ccl19, Ccng2, Ccr6, Ccser2, Cd200, Cd52, Cd70,
Cd74, Cdc42ep3, Cdca7l, Cdh17, Cdh9, Cept1, Ces2c, Chaserr, Clic4, Cnst, Col14a1, Cox17, Cox6b1, Creld2, Crip3, Csf2rb2, Csn2, Cstb, Ctsh, Cttnbp2nl, Cxcl10, Cyb5r4, Cyba, Cytip, D17H6S56E-5,
Dctn6, Dcxr, Cr2, Diaph2, Dio1, Dleu7, Dnajb9, Dnmt3l, Dpp10, Dusp16, Eeig2, Egr1, Ehd1, Ero1b, Erv3, Fabp4, Fam107b, Fam89a, Fau, Fcgbp, Fgd5, Fhip1a, Fmnl2, Fnbp1l, Fscn1,
Ftl1, Gbp8, Gcnt1, Gga3, Ggh, Gjb2, Glt28d2, Gm10268, Gm10335, Gm13430, Gm2897, Gm3373, GM3601, Gm6756, Gpbp1, Gramd4, H2-Aa, H2-Ab1, H2-Eb1, H2-Eb2, H2-Oa, H2-Ob, H2-T23, Hadh, Hagh,
Hal, Hamp, Has2, Hdac9, Hdc, Hmgn3, Dap, Ifi211, Ift25, Iglc2, Il13, Il15, Il1rn, Il23a, Il2rg, Ing1, Inpp5b, Insm1, Irf1, Iscu, Itgb8, Itm2c, Kctd13, Kdm1b, Klf6,
Krt18, Krt79, Krt8, Lad1, Lamp1, LOC100048552, LOC100503055, LOC100505088, LOC102634034, Lrat, Lrch1, Ly9, Lypd8, MARC2, Mcfd2, Med10, Megf9, Mei4, Micall1, Pfn2, Mreg, Mrpl13, Msn, Mt1, Mtarc1,
Myot, N4bp2l1, Nampt, Ncf1, Ndufc2, Neat1, Nfkbia, Npc2, Nsmce1, Nsmce2, Nup85, Ogfrl1, Oma1, Pabpn1, Pacsin2, Parm1, Pcbd1, Pde4b, Pgm2, Phc3, Pip5k1b, Pkia, Pla1a, Pla2g4a, Plekha2,
Poglut1, Polg2, Ppm1h, Prkca, Prnp, Prokr2, Prpsap1, Psd3, Ptgs2, Pwwp3b, Pygl, Rab29, Rab8b, Rac2, Rad50, Ralgapa2, Rap1a, Rapgef2, Rasef, Rbm7, Rbms1, Resp18, Rfx5, Rgs17, Rnase2a,
Rnasel, Rnf115, Rnf180, Rnf19a, Rpl18a, Rpl23a, Rpl32, Rpl34, Rpl35, Rpl38, Rpl39, Rplp2, Rps10, Rps24, Rps26, Rps27rt, Rps28, Rps29, Rragc, S100a13, S100a14, S100a16, S100a6, Sdr16c6, Sephs2,
Serpina7, Serpina9, Serpinb2, Serpinb6b, Serpinb7, Serpinb9, Sgpp1, Sh3bgrl, Sh3bgrl3, Sirt1, Skint10, Slc24a4, Gda, Slc6a7, Slco5a1, Smim22, Smpdl3a, Snap91, Sncg, Spock3, Stx7, Sult1c2, Syn2, Tafa1, Tbata,
Me1, Tet2, Tkt, Tm4sf5, Tmcc3, Tmem176b, Tmem18, Tmsb4x, Tnip1, Tnmd, Tstd1, Tvp23b, Ubb-ps, Ubc, Ubd, Uba52, Use1, Vbp1, Vps26a, Vti1b, Zbtb18, Zc2hc1a, Zfand6, Zp2

Down-regulated or lower (301):
1200015M12Rik, 1200016E24RIK, 1810065E05Rik, 3930401B19Rik, Loricrin, Acaa1b, Acat1, Actb, Adamdec1, Ahsp, Aipl1, Akr1a1, Alox12e, Ang4, Anxa1, Anxa5, Ap1s3, Apex1, Apol11b, Arhgap11a, Arl1, Arl6ip1, Armcx2, Arpc2, Astx5,
Atp5f1a, Atp5f1b, Atp5mc3, Atp5pf, BC094435, Bcl2a1d, Bex1, Bhlhe22, Birc2, Bpifa1, C78339, Calm2, Calml4, Calr, Cbfb, Ccl22, Ccnb1ip1, Ccnd2, Cct2, Cct5, Cct6a, Cct7, Cd1d1, Cd24a, Cd40,
Cd81, Cfl1, Cga, Cilp, Ckmt1, Cks2, Clca2, Clec4n, Clu, Cmas, Crh, Csf1r, Csn1s2a, Cst3, Ctps1, Ctsl, Cxcl1, Cxcl13, Cxcl2, Cxcl9, Cyb561, Cyc1, Dcpp2, Ddit4, Defa-rs2,
Defa29, Defa31, Defb6, Dhx15, Dstn, E430024C06RIK, Ear12, Ear3, Eef1a1, Eef1g, Eif4a2, Eif5a, Epcam, Fat1, Fbl, Fh1, Fth1, Gbp3, Gja1, Glul, Gm11847, Gm12191, Gm16374, GM19420, GM19558,
GM20253, Gm2710, Gm3579, Gm4076, Gm5526, Gm6788, Gm8225, Gng10, Gpx1, Gstm3, Gtf2b, H19, H2az1, Hbb-y, Hmgb3, Hmgn1, Hmgn2-ps1, Hnrnpa0, Hnrnpab, Hsp90aa1, Hsp90ab1, Hsp90b1, Hspa1b, Hspa5, Hspa8,
Hspd1, Hspe1, Iapp, Idi1, Ifi27, Ifi27l2a, Ifi44, Ifi47, Ifih1, Ifit1bl1, Ifit3, Ifitm3, Igha, Igkv6-23, Igkv8-30, Igtp, Iigp1, Il4i1b, Il5, Ivns1abp, Jchain, Kctd12, Klrg1, Krt10, Krt20,
Krt6b, Laptm4a, Laptm4b, Lce1i, Ldha, LOC100504949, LOC624295, LOC630855, Ly6a, Ly6c1, Ly86, Lypd8l, Macroh2a1, Manf, Map1lc3a, Mdh2, Melk, Mettl9, Mki67, Morf4l1-ps1, Morf4l2, Mpeg1, Mrfap1, Muc15, Mup4,
Mup7, Ndrg4, Ndufs3, Nefl, Nme1, Nme2, Nono, Npm1, Ear2, Nrep, Nts, Oas1a, Oas1d, Oaz1, Odc1, P4hb, Pabpc1, Pah, Paics, Papss1, Parp12, Parp14, Pcna, Pcp4, Pdia6,
Pebp1, Phf11d, Plac8, Pmaip1, Ppa1, Ppia, Ppp1cc, Prdx1, Prg4, Procr, Prpf19, Prrg3, Psma3, Psmb4, Psmb5, Psmd14, Psmd6, Psme2, Ptges3, Ptma, Rab5if, Rack1, Ran, Rars1, Reg3g,
Reg4, Retnla, Rheb, Rpl10a, Rpl13a, Rpl3, Rpl31-ps12, Rpl4, Rpl5, Rpl6, Rpl7a, Rpl9, Rps11, Rps17, Rps18-ps6, Rps19, Rps2, Rps27a, Rps3, Rps3a1, Rps6, Rps6-ps4, Rrs1, Rsad2, Rsph3a,
S100a8, S100a9, Saa1, Saa3, Samd9l, Scd2, Selenop, Serpina3g, Serpine2, Set, Sgk1, Spp1, Slc25a3, Slc25a4, Slc25a5, Slc35b1, Slc40a1, Snord47, Spink1, Sprr2d, Sprr2f, Sptssa, Ssr3, Stmn1, Sumo1,
T, Tac1, Taf13, Taf9-ps, Tcp1, Tdg, Tff3, Tgfbi, Tgtp1, Timm23, Tmem45a, Tpm4, Trim25, Tuba1a, Tuba1b, Tubb2b, Upf3b, Uqcrc2, Vcp, Vnn1, Vwa5a, Wfdc18, Ybx3, Ywhae, Ywhaq,
Zfp979
